# CPC006 SKM1 6H-cot-10b-44.4

Organism: Homo sapiens
Source: Enrichr library LINCS L1000 Chem Pert
Set type: genes differentially expressed after treatment with a drug or compound
Resource: https://clue.io/

Up-regulated or higher (129):
AKAP13, MAP7, UBQLN2, KLHL27, JUN, TCF7, FOXM1, HUS1, P2RY2, CFH, ZNF195, SFRP1, LOC145678, OSM, ATF1, DCAF11, ASRGL1, ALPG, HUNK, HNRNPA3, LOX, HACL2, NPAS1, FAM234B, DTL,
IPPK, EXOSC4, PPP2R5D, PRKCI, IVD, MPZL1, CHAC1, IGF1R, CASKIN2, TAF4, PGGT1B, PLA2G2E, TBC1D1, AGO2, ALG8, NR0B2, BCL10, GYG2, FBXO9, DAPK1, BCKDK, HNRNPH3, NPDC1, EMC7, IREB2,
DDX28, ANXA7, PNMA2, UBR7, ATP2B1, DNAJC6, IL17RC, PRPF18, SULT1E1, CDC14A, GGCX, CDH3, ACAA2, CEP104, MARS1, NUDT9, CYP2W1, PPFIBP2, HAVCR1, ARID5B, ITM2B, RTN3, HTR5A, DTNA, MLEC,
GUF1, YRDC, PTPRJ, ADCYAP1, H3C3, IFT122, HIC2, NR0B1, PATJ, ITGA2B, KLHL20, PKLR, ITFG2, EI24, PTGDR, CYP1A2, EIF4E, ZNF451, CRBN, ACD, ERLIN1, TBX2, TLL2, ATN1, MAIP1,
ADH5, AK4, APOE, TMEM63A, LSM14A, PDE4DIP, KCNK5, CDHR1, DLEC1, LRPAP1, CTBP2, MEAK7, KCNMA1, IFT81, NOX4, EPS8L1, TAF1A, AAGAB, LMO4, FAM149B1, CDC20, NRP2, CCND2, STUM, GULP1,
KCND3, NR3C1, DNMT1, ANK1

Down-regulated or lower (112):
- GLP2R (glucagon like peptide 2 receptor)
- GZMB (granzyme B)
- PTBP2 (polypyrimidine tract binding protein 2)
- CASP6 (caspase 6)
- RAI14 (retinoic acid induced 14)
- ADAMTS7 (ADAM metallopeptidase with thrombospondin type 1 motif 7)
- ICAM3 (intercellular adhesion molecule 3)
- COL1A1 (collagen type I alpha 1 chain)
- HDAC6 (histone deacetylase 6)
- IQGAP1 (IQ motif containing GTPase activating protein 1)
- CYLD (CYLD lysine 63 deubiquitinase)
- C6orf62 (chromosome 6 open reading frame 62)
- GRAMD1C (GRAM domain containing 1C)
- SUPT20H (SPT20 homolog, SAGA complex component)
- ATP2A3 (ATPase sarcoplasmic/endoplasmic reticulum Ca2+ transporting 3)
- HAND2 (heart and neural crest derivatives expressed 2)
- ATP2C1 (ATPase secretory pathway Ca2+ transporting 1)
- ZNF451 (zinc finger protein 451)
- CDH1 (cadherin 1)
- AOAH (acyloxyacyl hydrolase)
- ALDOA (aldolase, fructose-bisphosphate A)
- ATXN3L (ataxin 3 like)
- DHRS2 (dehydrogenase/reductase 2)
- CNPY2 (canopy FGF signaling regulator 2)
- HCG4B (HLA complex group 4B)
- ACVRL1 (activin A receptor like type 1)
- GTF2E2 (general transcription factor IIE subunit 2)
- HOOK1 (hook microtubule tethering protein 1)
- ARHGAP25 (Rho GTPase activating protein 25)
- DOHH (deoxyhypusine hydroxylase)
- CD7 (CD7 molecule)
- ARPC2 (actin related protein 2/3 complex subunit 2)
- HSPH1 (heat shock protein family H (Hsp110) member 1)
- PIK3C3 (phosphatidylinositol 3-kinase catalytic subunit type 3)
- GART (phosphoribosylglycinamide formyltransferase, phosphoribosylglycinamide synthetase, phosphoribosylaminoimidazole synthetase)
- BPESC1 (blepharophimosis, epicanthus inversus and ptosis candidate 1)
- CRIPT (CXXC repeat containing interactor of PDZ3 domain)
- ACVR2B (activin A receptor type 2B)
- PGRMC1 (progesterone receptor membrane component 1)
- FUBP1 (far upstream element binding protein 1)
- COG7 (component of oligomeric golgi complex 7)
- BAHD1 (bromo adjacent homology domain containing 1)
- TRIM23 (tripartite motif containing 23)
- CDH2 (cadherin 2)
- PYGL (glycogen phosphorylase L)
- RUVBL1 (RuvB like AAA ATPase 1)
- ZNF586 (zinc finger protein 586)
- ARL6IP4 (ARF like GTPase 6 interacting protein 4)
- TFDP1 (transcription factor Dp-1)
- DDB2 (damage specific DNA binding protein 2)
- CLEC1B (C-type lectin domain family 1 member B)
- CNOT6 (CCR4-NOT transcription complex subunit 6)
- IGHM (immunoglobulin heavy constant mu)
- EPB41L1 (erythrocyte membrane protein band 4.1 like 1)
- ITGA6 (integrin subunit alpha 6)
- ATXN7L1 (ataxin 7 like 1)
- ADGRB3 (adhesion G protein-coupled receptor B3)
- SNTB2 (syntrophin beta 2)
- GABRR2 (gamma-aminobutyric acid type A receptor subunit rho2)
- BACE2 (beta-secretase 2)
- GALR3 (galanin receptor 3)
- CEP135 (centrosomal protein 135)
- HNRNPH2 (heterogeneous nuclear ribonucleoprotein H2)
- CSNK2A1 (casein kinase 2 alpha 1)
- CENPC (centromere protein C)
- QTGAL (queuosine-tRNA galactosyltransferase)
- EPB41L2 (erythrocyte membrane protein band 4.1 like 2)
- GHRHR (growth hormone releasing hormone receptor)
- TNFRSF21 (TNF receptor superfamily member 21)
- ASGR2 (asialoglycoprotein receptor 2)
- BCAT1 (branched chain amino acid transaminase 1)
- ADGRE5 (adhesion G protein-coupled receptor E5)
- BOP1 (BOP1 ribosomal biogenesis factor)
- PDE3B (phosphodiesterase 3B)
- EAF2 (ELL associated factor 2)
- HTATSF1 (HIV-1 Tat specific factor 1)
- DHX9 (DExH-box helicase 9)
- DAG1 (dystroglycan 1)
- CDC14B (cell division cycle 14B)
- CORO1A (coronin 1A)
- GATA3 (GATA binding protein 3)
- BSPRY (B-box and SPRY domain containing)
- DBI (diazepam binding inhibitor, acyl-CoA binding protein)
- SMNDC1 (survival motor neuron domain containing 1)
- ACRV1 (acrosomal vesicle protein 1)
- CACNB1 (calcium voltage-gated channel auxiliary subunit beta 1)
- FGFR2 (fibroblast growth factor receptor 2)
- COMT (catechol-O-methyltransferase)
- BCAT2 (branched chain amino acid transaminase 2)
- PFKL (phosphofructokinase, liver type)
- JAKMIP2 (janus kinase and microtubule interacting protein 2)
- MELK (maternal embryonic leucine zipper kinase)
- CA4 (carbonic anhydrase 4)
- COPB2 (coat protein complex I subunit beta 2)
- EML3 (EMAP like 3)
- ADCY2 (adenylate cyclase 2)
- B4GALT1 (beta-1,4-galactosyltransferase 1)
- CHMP6 (charged multivesicular body protein 6)
- MAMLD1 (mastermind like domain containing 1)
- DOC2B (double C2 domain beta)
- DNAJC4 (DnaJ heat shock protein family (Hsp40) member C4)
- SLC35F6 (solute carrier family 35 member F6)
- AJAP1 (adherens junctions associated protein 1)
- FMO2 (flavin containing dimethylaniline monoxygenase 2)
- ERG28 (ergosterol biosynthesis 28 homolog)
- CDC42 (cell division cycle 42)
- OXCT1 (3-oxoacid CoA-transferase 1)
- SLC25A16 (solute carrier family 25 member 16)
- CD8A (CD8 subunit alpha)
- SEC61A2 (SEC61 translocon subunit alpha 2)
- DCTN5 (dynactin subunit 5)
- FAM114A2 (family with sequence similarity 114 member A2)
